Organism: Homo sapiens
Source: Harmonizome dataset LINCS L1000 CMAP CRISPR Knockout Consensus Signatures
Set type: gene perturbation
Association: gene-gene associations by differential expression of gene A following perturbation of gene B
Measurement: gene expression by L1000 assay

Increased expression (249):
GNAS, JPT2, NFATC3, LTF, HSPA1A, MAGEA3, CXCL8, GPRC5A, INHBA, MAL, RNF167, SLPI, BHLHE41, RCAN1, BGN, DEFB1, SIRT3, UCHL1, LCN2, S100P, ABAT, TALDO1, PCDH9, SPRR3, CD9,
DHCR24, AKR1C2, ACAT2, KRT18, CES1, KRT19, PLAUR, ANXA11, ALDH3B1, G0S2, MUC5AC, IFRD2, ATF4, SLC6A14, GABARAPL1, CXCL2, IGFBP5, CEMIP, TSPAN8, TACSTD2, SERPINB2, GLUL, AKAP12, PNMA2, EIF5B,
HACD1, PEG10, MAGEA12, GABRP, CHD7, KRT15, ATP6V1D, CHEK2, MALT1, OSBPL9, ADM, ALOX5AP, MAP1A, SYNGR3, CSGALNACT1, SORBS2, ARG2, TBC1D1, ALCAM, THBS2, KRT17, PRKCA, ACTA2, FOXC1, TRIM29,
SNX13, SLC7A1, CP, PGD, AQP3, TM4SF1, RHCG, KCNJ16, H1-0, DKK1, HSPH1, TNFAIP3, RRAGD, SCNN1A, SLC2A3, ZIC1, SFTPA2, PLBD1, PMEPA1, BMP2, KRT5, COCH, ADCY1, TAF10, MT1X,
DDR2, CLIC3, IER3, CDA, MALL, DNAJB2, SMCO4, TNIP1, CYP1B1, RPS4Y1, ALOX5, TRIP6, KRT13, CCL20, FAM171A1, ELL2, GALNT12, RRS1, F3, COBL, TP53I3, PAN2, CFDP1, CTDSPL, COG7,
POLR2D, KRT14, PTGS2, ASCC1, LAMC2, CAPN3, CX3CL1, SC5D, POLDIP2, TUBB2B, MT1G, PPIG, ERAP2, RBKS, BID, STC2, ALDH5A1, SLC2A1, TSPAN1, SMAGP, ASS1, TREM1, CNN2, FOSL2, ID4,
MAMLD1, FOLR1, RIPOR1, NMT1, ELF3, TFDP2, ITCH, PCOLCE2, MCOLN1, WIF1, KRT7, PBX3, ACSL3, SYT17, EPS8L2, CALB1, ELN, PKD1P1, OSBPL2, TJP2, RBM34, FGG, TGM2, CCN2, TMBIM1,
CRNN, ATF3, AK1, PICALM, SERTAD2, RALB, PPP1R15A, TCF7L1, CD151, CEACAM6, FRMD4B, ALDH7A1, CEACAM1, ASNS, EFHC1, JMJD6, ITGAM, CLTB, TMED9, FGA, MSMB, ICAM1, PTBP3, IDI1, H1-10,
EDN1, PER1, RRAS2, CAPG, MUC5B, WASF2, WBP2, NDRG1, MT1H, FOXG1, RGS2, HMOX1, DNAJC2, IVNS1ABP, SOBP, NUSAP1, IRS2, AGPS, C1GALT1, H2AC6, CALM3, SPTAN1, CDH1, PTPN1, FGFR3,
POU2AF1, SULT1C2, PLCB1, BAMBI, PTPN7, OARD1, MAP4K4, UBE2E3, GCNT3, PSEN1, CXCL1, FHL1, FGB, OGA, SH3GL3, MXRA7, SERPINA1, BCAS1, ABHD2, ZBED2, TMPRSS2, ANP32B, EIF3F, STK24

Decreased expression (249):
DNAJA3, CXCL14, RNASE1, ESR1, CPA3, HPGD, MATN2, MMP1, TMEM158, CXCL10, CLU, HOPX, CLEC2B, ADAMDEC1, CXCL9, GBP1, CXCL11, DCPH1, SCGB2A1, GAS1, ADIRF, SCUBE2, DSC1, PMP22, BCHE,
SPINK4, AMIGO2, THBS1, SAMSN1, STK10, TSPAN12, TOX3, SPARCL1, CLCA1, SUB1, COL15A1, MAP7, NOTCH2NLA, CGA, CD40, TFF3, PLEKHF2, RSAD2, PRDX2, IL7R, PBX1, HELLS, BEX3, WT1, PLXNC1,
CALD1, CALML5, DEFA5, SLC30A1, UGT2B17, DEGS1, ATP2B1, PLN, MANSC1, SCGB1D2, CDCA4, LSM5, TMX1, HS2ST1, CCL19, GJA1, SEMA6A, TFAP2C, CASP1, COL4A5, ENPP1, PHACTR2, KRT2, LCE2B, ACSL5,
METRN, JCHAIN, LDOC1, LXN, TBX3, PROCR, MMP3, LYPLA1, MTCL1, AGPAT5, EMP3, NAT1, FCGBP, APOD, NUP54, SERPINF1, OLFM4, DNAJC12, GAPDH, SLC3A1, TFPI, MUC2, DES, MYLIP, AHNAK2,
RGS13, NPTX2, SMPDL3A, PNLIPRP2, SFRP1, MCUB, SELENOP, TNFRSF25, HNMT, CPB1, NR5A2, LEPROTL1, NVL, NANOG, ADAM9, ZCCHC10, ZFP36L1, OLFM1, GNAO1, MEP1A, PAFAH1B1, P2RY14, SCGB2A2, PPA2, DNMT3A,
PTGER3, WWTR1, RAP2A, TPSAB1, NOL11, CTSK, P4HB, VPS28, AKR7A2, RP2, ACE2, PANK3, HBB, TXNIP, TRIM22, IER2, SH3BGRL, RPS6KA5, FGFR1, LAPTM4B, KRT20, LAMA4, SPRY1, REG1B, SI,
ARHGAP29, EEF1A2, MAD2L1, HSPA13, TNC, PTK2, DCHS1, SPINK2, SPON1, TXNDC9, ZNF586, MLPH, PFDN4, C7, ORC1, CNOT7, ZNF587, STAB1, HEPH, RLIG1, COMMD8, AKR1B1, DEFA6, GNG11, SLC39A8,
PRKAR1A, TMBIM4, PLAAT4, SPINK1, DKFZP586I1420, PLAT, NPM3, IFI6, SEC23A, TNKS, CCL11, LORICRIN, TNFSF10, RGL1, LGR4, DEPTOR, NPEPL1, SLC24A3, MFHAS1, CCL8, F2RL1, HIPK1, IDO1, ZNF160, DNMT1,
ZNF468, ZG16, ZBTB20, NNMT, INSIG1, EREG, SLITRK5, CD320, TGFB1I1, ANGEL2, LGALS2, MBL2, PDGFD, PDGFRL, PDGFA, SLC39A6, TFEC, ST6GALNAC5, RESF1, DSG1, PRKACB, TNNT1, FOXF1, NUP153, TMA16,
VPS13C, KLK8, SLC26A3, PBK, MMP9, ELAPOR1, MTMR6, CYP2B6, ACKR4, SLC4A7, SUV39H1, PLK4, SIKE1, PDLIM3, IFI44L, TENT4A, FASTKD3, SLC26A2, CHRDL1, UQCR11, GUSBP3, CNIH4, REG3A, C1D

Gene list: LPCAT1
lysophosphatidylcholine acyltransferase 1. Lysophosphatidylcholine (LPC) acyltransferase (LPCAT; EC 2.3.1.23) catalyzes the conversion of LPC to phosphatidylcholine (PC) in the remodeling pathway of PC biosynthesis (Nakanishi et al., 2006 [PubMed 16704971]).[supplied by OMIM, May 2008] (NCBI Entrez Gene Database, 79888)
Link: https://ncbi.nlm.nih.gov/gene/79888
